# 7d SST

Organism: Rattus norvegicus
Source: Enrichr library TG GATES 2020
Set type: genes differentially expressed in rat or human cells and tissues after a compound
Resource: https://toxico.nibiohn.go.jp/english/

Genes (307):
Dhcr7, Pex19, Cdk1, Hbb-b1, Lpcat3, Fcrla, Slc25a38, Cd46, Lpp, Adh1c, Abhd3, Micu2, Eci1, Scap, Cyp4a1, Rt1-ec2, Gulo, GM14744, Extl1, Coq10a, Csrp1, Acot7, Zdhhc2, Foxa3, Snx10,
Cds1, Sri, Kifc1, Pkib, Cacna2d3, Sez6, Pmvk, Hadha, Aacs, Ifit3, Bmf, Cxcl12, Echdc1, Epcam, Lect2, Plin5, Dapk1, Mgll, Aldh1a1, Calml4, Acacb, Acot9, Trim59, Kif20a, Nusap1,
Amacr, Lamc2, Tsx, Abhd1, Mmd2, Aco1, Ssx2ip, Dab1, Abcc8, Ypel3, Slc25a25, Atp2b2, Cimap1b, Pcp4, Cpt1b, Cpt2, Adam15, Unc5cl, Cyp1a1, Crem, Clcn6, Commd1, Cyp4a3, Fcna, Dact2,
Me1, Icoslg, Slc29a1, Decr2, Ebna1bp2, Gstm3, Papss2, Abhd2, Jund, Mcrip2, Nedd4l, Lcn2, Pklr, Inhba, Hibch, Ect2, Pnpla3, Tsc22d1, Gstt3, Fabp7, Sds, Gde1, Rab30, Igfals, Rbp1,
Hexb, Slc25a20, Plekhd1, Mup4l1, Hspb1, Elovl6, Cyp3a9, Stk24, Apoa4, Slc22a8, Cyp4b1, Ccnb1, Crot, LOC100366216, Abcg2, Plce1, Ang, Pter, Pex11a, LOC102554026, Slc4a4, Thnsl1, Cyp17a1, Acat2, Fdft1,
Spin2b, Ddah1, Uri1, Pla2g2a, Wfdc21, Pdk4, Porcn, Ugt2b34l1, Bex3, Colq, Hsd17b7, Dio1, Oaf, Pradc1, SUPT3, Mthfd1, Raph1, Ten1, Arhgef28, Id4, Caprin1, Cyp2j4, LOC684841, Sc5d, Pank1,
Acot8, Fads2, Obi1, Ccnb2, Inhbe, Mkrn1, Rhof, Popdc2, Atf5, Eif4ebp3, Mmgt1, Mlycd, Gpr146, Acad11, Tmem14c, Anxa7, Vegfb, Nox4, Fads1, Esrrg, Acss2, Adamts5, CRXOS, Timm10b, Adig,
Psma7, Msra, Tm7sf2, Parvb, Hspd1, Aig1, Tpm3, Cdc20, Aldh1a7, Eogt, Acot2, Lss, Trim36, Slc46a1, Cmtm6, Cyp51, Eci2, Dhdds, Zwint, Lhx2, Crym, Nap1l1, Cdca3, Gsta3, Aurka,
Hdc, Nbn, Ugt2b, Ifitm3, Cxxc1, Paqr9, Enc1, Serpina3m, Rnf39, Lactb2, Aqp3, Aqp7, Gale, Apex1, Adam22, Lpl, Sult1c2a, Ppcs, Hebp2, Comp, Sorl1, Xpnpep2, Fdps, Abcc3, Acat1,
RT1-S3, Prc1, Lox, Slco1a6, Adh4, Acot3, Aldh1l2, Etv6, Ehhadh, Decr1, Slc22a5, Otub2, Acsl3, Hmgcl, Dstl1, LOC100912469, Ca2, Pctp, Ech1, Zfp618, Spmip11, Lrp3, Cox7a1, LOC102550606, Ugp2,
Shroom3, Apom, Hdhd3, Orc3, Crat, Fn3k, Tcf19, Slco1a4, Acaa2, Lrrfip1, Pgrmc2, Cidea, H6pd, Fasn, Hadhb, Atl3, Mtmr7, Bbs2, Acot4, Gramd2b, Mmp14, Nipal2, Dhrs4, Stac3, Sik2,
Mvk, Ube2c, Jchain, Pts, Sgcb, Hyls1, Idi1, Dusp6, Awat1, Vwa8, Gpx2, LOC102546784, Tacc3, Hsdl2, Selenop, Aco2, Cldn14, Sqle, Vnn1, Cxcl13, Acot1, Cyb5b, Selenow, Tmem163, Suclg1,
Arrdc4, Hmgcs1, Yars2, Rtn4, Serpina7, Acly, Mvd
